Gene set: Differentially Expressed Genes In WT Mice Treated With Htt ASOs Vs Control GSE97101
Species: Mus musculus
Database: Enrichr library HDSigDB Mouse 2021
Study: GSE97101
Set type: gene signatures collected for Huntington's disease research
Resource: https://www.hdinhd.org/

Genes (48):
Angpt2, B2m, Bcl6b, C1qtnf9, Cd34, Cd93, Clec14a, Clic5, Dpp4, Emcn, Gbp2b, Gimap4, Gja10, Icam1, Ifi44, Ifih1, Ifitm2, Il2rg, Irf7, Itm2a, Lgals9, Megf6, Nlrc5, Oas2, Parp14,
Pglyrp1, Piezo1, Psmb9, Rnf213, Rsad2, Rtp4, Sell, Slc38a5, Slc40a1, Slfn5, Sp100, Spaar, Tap1, Tcf23, Tek, Thbd, Tmem154, Tnfsf8, Trpm6, Unc45b, Ushbp1, Usp18, Zbp1
